Set: RND1
Species: Homo sapiens
Database: Harmonizome dataset CM4AI KOLF21J CRISPRi Gene Perturbation Atlas
Description: Rho family GTPase 1. This gene encodes a protein that belongs to the Rho GTPase family. Members of this family regulate the organization of the actin cytoskeleton in response to extracellular growth factors. A similar protein in rat interacts with a microtubule regulator to control axon extension. [provided by RefSeq, Apr 2014] (NCBI Entrez Gene Database, 27289)
Set type: gene perturbation
Association: gene-gene perturbation associations by differential expression of gene A following perturbation of gene B
Measurement: gene expression by RNA-seq

Increased expression (240):
ZNF491, TOMM20L, RIMBP2, MTTP, PAX7, C6orf58, MANSC4, TNFSF13, PBOV1, SLC39A4, BIRC3, OSGIN1, HES4, MBLAC1, GPR55, SLC26A7, SLC26A4, XAF1, ALOX15, BTN1A1, NANOS3, ZEB2, PCDHB1, WNT3A, AVPR2,
TRPV6, NAA11, BFSP2, IL2RB, TAS2R13, BMP3, PTGS1, IKZF3, AIPL1, GPAT2, LOC102724877, RFX6, SPINK14, NPIPA8, HAS1, PTGER2, C1orf141, FSCN3, GMFG, TMEM217, PRSS36, YY2, COPZ2, LGR6, STAP1,
LOC124901449, MT4, AVPR1A, OPRM1, GPR35, ANO3, PROZ, TMEM40, MYEOV, MIOX, TTR, EIF2S3B, ODAD1, CPHXL2, COXFA4L2, SPEM3, RPS21-DT, CSP2, NHERF4, LOC124903233, LOC124902436, CFAP276, ERFE, TBXT, SMTNL2,
KCND3, CHRD, STAC, PRB3, NKX3-2, NRN1, STKLD1, CD5, INHBC, IL11RA, PARP3, OR6C1, AGT, CD48, PARVG, NPIPB8, NPIPB6, GDF9, PABPC1L2A, STARD6, S100B, CCR9, MYH13, IL6, DNAJC5G,
RUFY4, SLCO2A1, BTNL8, ADORA3, CYP2C18, CXCR2, SLC47A2, CLEC4D, PSKH2, MAB21L3, FAM209B, SYNE3, LCNL1, IL12A, GPR50, TMEM150B, ERMN, TBPL2, MBOAT4, APOF, ERICH6, DCLK3, RAB40A, C22orf42, C2CD4B,
DND1, TMPPE, CCNI2, PFN4, CFAP126, KCNA1, IL25, GPRC6A, GBX1, LMX1A, FCRLB, NT5DC4, NUPR1, MCCD1, EVPLL, KCNN4, PPP1R14C, KLK11, TTC16, ABCB1, ARL13A, ZC3H12D, CCDC177, PIK3R6, CACNG3,
PSG8, APOL5, OR14A2, SHISA3, TMEM215, RTN4RL1, PADI1, GREM1, SNTN, ACAN, ATP6V0D2, NEUROD2, GHRH, FGF9, MC5R, TWIST1, OR5A2, ABCA13, LRRC38, NLRP1, RERGL, TNFRSF25, CRLF2, FAM13A, TIMP2,
PHKG2, TBC1D1, FNIP2, LRFN3, STAT6, GMEB1, LPGAT1, C4orf51, ZFP37, TMEM123, RBP5, EME2, SF3B2, GRK5, ELAC1, ITPK1, SLC6A6, OFD1, YPEL5, ZGRF1, TAF1D, NDFIP2, WWC3, EMC7, VEZT,
ALG13, ZNF396, NPC2, ZBTB18, ESRRG, SLC4A5, ABCA4, DGAT2, CA3, TP53TG5, ASH2L, TRABD, B4GALT6, EFR3A, SKP2, ATP2A1, SPATA18, PEX12, RYR3, TSEN54, COA8, H3C12, CPLANE1, ARSK, FOXN3,
RAP1GAP, XIAP, APBA1, TMEM120A, ADNP, CELSR1, MIGA2, ACTR10, YTHDF3, NMU, TXNDC11, WDR49, M1AP, ANKRD23, ANXA6

Decreased expression (123):
CAV2 PI15 ATP2B2 EYA4 ZNF232 LYPD1 LGALS3BP RECQL4 FAAP100 NDNF ABCG2 MYT1L VWA5B1 SIX1 TP73 IGFBP7 MRPL53 OLFM3 TDRD6 TRAM1L1 VSTM2A PLA2G10 NLRP7 RAD21L1 GABRB1
ZDHHC11B IFT70B SPAAR RNF227 CDH26 CAPN3 ZNF221 COX8C PLEKHD1 AMBP TAC1 TSGA10IP FAM43B CSRNP1 KLK8 EEF1AKMT2 LEMD2 VEGFA KCNIP2 CFAP46 MYO5B CA2 IQSEC3 GPSM3 NAA30
BTBD18 MTHFSD TLCD2 PBX1 UBE2V1 IL12RB2 CRELD2 DYRK2 KBTBD12 ANKRD18A SH3RF3 DKC1 ZNF385C STIM1 DPP6 C19orf53 A2M PCLO CCNE1 SRF RPP25 HSPBAP1 PSMC5 BTF3 ADORA2A
CPN1 SLC33A2 TSSK3 LHX1 TMED9 IFI30 MED30 SRRM4 SPSB2 TUB DNMT3A KCNQ3 ANKRD7 FES LAMC3 EHD3 TMSB4X NOB1 DIPK1B ASXL1 BTD NFYC GRIK2 ZNF658 GPATCH11
CILK1 PITPNC1 WDR35 RNGTT MAEA FHIP2A CHCHD2 MIEN1 RCC2 TICRR RBBP5 TFB1M PLD5 PPP1R8 FANK1 SMCO2 ITGB1BP2 INSL3 ZNF287 USP2 CD79B RFNG PIK3C2B
